# BRD-K36740062_GSK-1070916_MCF7_24_h_10_um

Organism: Homo sapiens
Source: Harmonizome dataset LINCS L1000 CMAP Signatures of Differentially Expressed Genes for Small Molecules
Set type: small molecule perturbation
Association: gene-small molecule associations by differential expression of gene following small molecule perturbation
Measurement: gene expression by L1000 assay

Increased expression (99):
- 1060P11.3
- ABCC5 (ATP binding cassette subfamily C member 5)
- ACLY (ATP citrate lyase)
- ADAMTS1 (ADAM metallopeptidase with thrombospondin type 1 motif 1)
- AGR2 (anterior gradient 2, protein disulphide isomerase family member)
- ALDOC (aldolase, fructose-bisphosphate C)
- AREG (amphiregulin)
- ASAH1 (N-acylsphingosine amidohydrolase 1)
- BEX1 (brain expressed X-linked 1)
- BNIP3L (BCL2 interacting protein 3 like)
- BTG1 (BTG anti-proliferation factor 1)
- CCN1 (cellular communication network factor 1)
- CDC42BPA (CDC42 binding protein kinase alpha)
- CDKN1A (cyclin dependent kinase inhibitor 1A)
- CHGB (chromogranin B)
- CIRBP (cold inducible RNA binding protein)
- CITED2 (Cbp/p300 interacting transactivator with ED-rich tail 2)
- COLEC12 (collectin subfamily member 12)
- CTSA (cathepsin A)
- DCLK1 (doublecortin like kinase 1)
- DDIT4 (DNA damage inducible transcript 4)
- DNAJC6 (DnaJ heat shock protein family (Hsp40) member C6)
- DUSP4 (dual specificity phosphatase 4)
- ERBB2 (erb-b2 receptor tyrosine kinase 2)
- FADS2 (fatty acid desaturase 2)
- FAM117A (family with sequence similarity 117 member A)
- FCGBP (Fc gamma binding protein)
- FOXO4 (forkhead box O4)
- FUCA1 (alpha-L-fucosidase 1)
- GDF15 (growth differentiation factor 15)
- GLRX (glutaredoxin)
- GNB5 (G protein subunit beta 5)
- GRN (granulin precursor)
- GSN (gelsolin)
- GSTM3 (glutathione S-transferase mu 3)
- H1-2 (H1.2 linker histone, cluster member)
- H2AC6 (H2A clustered histone 6)
- H2BC21 (H2B clustered histone 21)
- H2BC5 (H2B clustered histone 5)
- HADHA (hydroxyacyl-CoA dehydrogenase trifunctional multienzyme complex subunit alpha)
- HES1 (hes family bHLH transcription factor 1)
- HMGCS1 (3-hydroxy-3-methylglutaryl-CoA synthase 1)
- IGFBP3 (insulin like growth factor binding protein 3)
- IGFBP5 (insulin like growth factor binding protein 5)
- IL6ST (interleukin 6 cytokine family signal transducer)
- INSIG1 (insulin induced gene 1)
- ITGA6 (integrin subunit alpha 6)
- ITGB5 (integrin subunit beta 5)
- LASP1 (LIM and SH3 protein 1)
- MATN2 (matrilin 2)
- MGP (matrix Gla protein)
- MKRN1 (makorin ring finger protein 1)
- MTCL1 (microtubule crosslinking factor 1)
- MVP (major vault protein)
- MYO6 (myosin VI)
- NEAT1 (nuclear paraspeckle assembly transcript 1)
- OLFM4 (olfactomedin 4)
- ORAI3 (ORAI calcium release-activated calcium modulator 3)
- OSR2 (odd-skipped related transciption factor 2)
- PCDH9 (protocadherin 9)
- PCGF2 (polycomb group ring finger 2)
- PEG10 (paternally expressed 10)
- PHYH (phytanoyl-CoA 2-hydroxylase)
- PIK3R1 (phosphoinositide-3-kinase regulatory subunit 1)
- PIP4K2B (phosphatidylinositol-5-phosphate 4-kinase type 2 beta)
- PPP3CA (protein phosphatase 3 catalytic subunit alpha)
- PRKAG2 (protein kinase AMP-activated non-catalytic subunit gamma 2)
- PTCH1 (patched 1)
- QPCT (glutaminyl-peptide cyclotransferase)
- RAP1GAP (RAP1 GTPase activating protein)
- RNASET2 (ribonuclease T2)
- RRAGD (Ras related GTP binding D)
- SAT1 (spermidine/spermine N1-acetyltransferase 1)
- SCD (stearoyl-CoA desaturase)
- SCUBE2 (signal peptide, CUB domain and EGF like domain containing 2)
- SELENOP (selenoprotein P)
- SERPINA5 (serpin family A member 5)
- SH3BP5 (SH3 domain binding protein 5)
- SLC67A1 (solute carrier family 67 member 1)
- SPATA20 (spermatogenesis associated 20)
- SQOR (sulfide quinone oxidoreductase)
- SQSTM1 (sequestosome 1)
- SRPX (sushi repeat containing protein X-linked)
- STC1 (stanniocalcin 1)
- STON1 (stonin 1)
- STXBP1 (syntaxin binding protein 1)
- TAX1BP1 (Tax1 binding protein 1)
- TFF1 (trefoil factor 1)
- TGFBR3 (transforming growth factor beta receptor 3)
- TIMP1 (TIMP metallopeptidase inhibitor 1)
- TOMM34 (translocase of outer mitochondrial membrane 34)
- TXNIP (thioredoxin interacting protein)
- UCHL1 (ubiquitin C-terminal hydrolase L1)
- VCL (vinculin)
- VIM (vimentin)
- WDTC1 (WD and tetratricopeptide repeats 1)
- WIPI1 (WD repeat domain, phosphoinositide interacting 1)
- WLS (Wnt ligand secretion mediator)
- ZDHHC11 (zDHHC palmitoyltransferase 11)

Decreased expression (69):
PITX1, RFC4, SIVA1, RAD51AP1, IGLV3-19, H2AX, GINS1, RFC2, NUSAP1, SERPINA1, DSCC1, CKS1B, PDLIM1, ID1, ICAM3, HSPH1, DTL, DBF4, PCLAF, ADH1B, NETO2, FIS1, LHX2, KIF15, MYBPC1,
TUBB, H4C3, NET1, ATAD2, POLE2, CHEK2, FGFR3, CCNA2, SMC2, AUTS2, CDC6, FEN1, UBE2C, MCM5, POLE3, PXMP2, ZMYM2, CDKN2C, MAL, AK4, MTHFD1, GRWD1, HPGD, IGKV1-5, KRT6A,
MELK, MREG, FABP5, IGL, BIRC5, RFC5, S100A7, IGKV4-1, KRT17, RFC3, MYBL2, EIF5, ZWINT, BANF1, CDK1, GINS2, GGH, KIF14, TNFAIP6
